Igf2Bp1 Druggable Super-Enhancer E2F-Driven GSE146547 1
Homo sapiens, Enrichr library RNAseq Automatic GEO Signatures Human

Study: GSE146547
Set type: genes differentially expressed between conditions of a GEO RNA-seq study

Up-regulated or higher (250):
ABLIM1, ACTB, AFF4, AKAP12, ALDH3A1, ALDH3A2, ALPK2, ANKRD52, ANXA8, ARF3, ARHGAP26, ARHGEF18, ARPIN, ARPP19, ASXL2, ATP6V1A, ATP6V1D, B4GALT1, BAAT, BMPR2, BNIP2, BRI3BP, BZW1, BZW2, CAMKK2,
CANT1, CAP1, CAPZA1, CARD10, CBX6, CCDC6, CCDC88C, CD2AP, CDC42EP3, CDCA4, CDH1, CDK16, CDK6, CDR2L, CENPF, CFB, CH507-42P11.8, CIPC, CLDN2, CLIC4, CLIP2, CLTC, COX4I1, CPLX2, CPNE2,
CPSF2, CRIM1, CSNK1A1, CSRP1, CTDSP2, CTNND1, CYBRD1, DCTN5, DIAPH1, DNAJA1, DNAJB1, DNAJC9, DOK4, DSP, DTYMK, DUSP3, EDC3, ELF3, EPS8L2, ERH, ETS2, EXTL3, FAM20B, FAM32A, FAM50A,
FAM91A1, FLNA, FLRT2, FMN1, FN1, FOXN3, FURIN, FXYD2, GALNT10, GGT1, GLS, GNAQ, GPD2, GPX2, GREM1, GUCD1, H1-0, H1-2, H1-3, H1-4, H2AC11, H2AC13, H2AC19, H2AC6, H2AZ2,
H3C14, H3C15, H4C14, H4C5, HDLBP, HIPK1, HIPK2, HKDC1, HNF4A, HNRNPF, HNRNPM, HNRNPUL1, HSPA1A, HSPD1, IGF2BP1, INF2, IRAK1, IST1, ITPK1, JADE1, JADE2, JUP, KATNAL1, KIF4A, KLF13,
KPNA6, KRT18, KRT7, KRT8, LAMB3, LBH, LEPROTL1, LLGL2, LRRC8A, MAP2K2, MAPK1, MARCHF8, MAVS, MIA2, MISP, MLLT6, MOB1A, MPRIP, MPZL1, MTUS1, MYD88, MYH9, MYL6, MYO15B, MYO5C,
MYRF, NBEAL2, NEMP1, NGRN, NIPA2, NOTCH2, NRCAM, NUMA1, OCRL, OSBPL8, P4HB, PALM2AKAP2, PDLIM7, PDPR, PDXK, PEF1, PHACTR2, PIP4K2C, PLCH1, PLEC, PMEPA1, PNMA1, PNP, POMK, PPM1H,
PRKCA, PRRC2B, PRSS23, PTBP3, PTGFRN, RAB15, RABEP1, RAP1GAP, RASSF2, RBFOX2, RBMS2, RC3H2, RDX, RFWD3, RND1, ROCK2, RP11-343C2.11, RTF1, S100A4, SAMD4B, SDC1, SEMA3C, SEPTIN11, SEPTIN8, SERINC3,
SLC39A14, SLC3A2, SLC7A1, SLC7A5, SMARCD2, SPCS3, SPRING1, SREBF1, SRF, SRPK1, STARD3NL, STK38, SYNJ2BP, SYT13, TAGLN, TAPBP, TASOR, TCP11L1, TFAM, TGOLN2, THBS1, TMEM245, TMTC3, TNFAIP2, TNFSF15,
TNKS2, TNS3, TPD52, TPM1, TPM4, TRAM2, TRUB1, TXLNA, TXNRD1, UBE3C, UHMK1, UHRF1, VCAN, VOPP1, VPS37B, WIPF2, WNK1, XPOT, XPR1, YAP1, YWHAZ, ZMAT2, ZNF460, ZNF664, ZWINT

Down-regulated or lower (250):
MCL1, SQOR, RPS15A, RPGRIP1L, ANPEP, NEDD4, SNX6, STEAP1, PTGES, RPL26, PEG10, EEF1G, STAT3, C3, PKM, TGM2, SLC25A37, CTSL, CRYZ, EEF1A1, NEK7, FTL, ERLIN2, MIF, TFPI,
ANKEF1, RPL7A, STAG2, PLIN2, CUL4B, JUN, IL1RAP, SCOC, EFHD2, ANXA10, ACO1, DPY19L3, STK17A, PRDX4, SLC16A2, DOCK10, STC2, TMEM64, STMP1, CYP1B1, FBL, GFPT2, LAMC1, C6orf141, CFL2,
MOK, DARS1, ANKRD46, ABCA1, TGFBR2, CCBE1, CCNG1, AC090094.1, SLC4A7, VEGFA, ATL3, GPRC5A, MTRR, NT5E, HMGA2, FGF2, GALNT1, CA9, MGST1, TMEM250, RPL9P8, ENO1, B3GNT5, CDC50A, MREG,
MYOF, RPS3, APOL2, RAB10, ANKRD33B, ANGPTL4, NRP1, RCN2, ADAM17, AXL, MAP3K14, CALU, RPL5, AREG, RPL6, SEPTIN2, SSH1, P4HA1, CAV2, MMP24, SNAPC1, PFKFB4, DDIT4, RBMS1, DKK1,
ARL4C, RPL7, DPY19L1, CD59, LPCAT1, SLC16A3, IPO7, NABP1, IL4R, PMP22, VLDLR, CTNNAL1, SLC39A10, ANXA1, RPL21, FNDC3B, ABCC3, RGS17, AKR1B1, NAP1L1, CMPK1, COX20, GABRE, ZBED5, TSNAX,
HAS3, ASPH, TRIM9, TMEM123, SMOX, LRP11, SACK1A, HMGA1, DCBLD2, CLMP, MCRIP1, CEBPB, PCOLCE2, COL6A1, SMAD5, NPC1, BMP2K, SLC7A11, GALNT2, RO60, RPS18, PLOD2, TANC2, EFEMP1, GAPDH,
DPYD, RPL4, ASAP1, ALDOA, DYNC2H1, ID1, OXTR, LDHA, DICER1, GPCPD1, SNX4, DYNC1H1, RPS17, C1S, RPS7, SAT1, CANX, IFT70A, PLEKHA2, RPL3, IPMK, STC1, FLVCR2, RPL36A, IL11,
PKDCC, CNIH1, RPL23, IL6R, BNIP3, POM121L9P, CEMIP2, RPS3A, RPL13A, LDHB, IBTK, RPS6, RPL17, PC, HIF1A, CHP1, CREG1, AC013461.1, CTSC, RPL23A, AK4, ADAM9, CCDC71L, RPL41, WWTR1,
FAM216A, PGK1, FBN1, SPPL2A, IMPDH2, PDK1, ITGA2, MT2A, COL11A1, ADAM19, ADAM12, DIO2, SCAMP1, TMEM106B, RPS24, TSC22D1, FTH1, ITGB1, FJX1, SUSD2, B3GAT3, P3H2, MAPK6, NDFIP1, RIN2,
NAMPT, VRK2, TPT1, MAP1B, EPN2, CAT, FBXL5, LOXL2, SEMA4B, OSGIN2, RPL9, CDCP1, SFRP1, RPS27A, SCARB2, RPL27, NNMT, CAPRIN2, ATP2B1, RPL31, SLC44A1, TRNP1, EREG, CAV1, BNIP3L
